# Modes Revealed Cohesin Removal GSE93431 2

Organism: Mus musculus
Source: Enrichr library RNAseq Automatic GEO Signatures Mouse
Set type: genes differentially expressed between conditions of a GEO RNA-seq study

Up-regulated or higher (250):
1810010H24Rik, 2200002D01Rik, A930018M24Rik, Abcb1b, Abcc12, Abcc4, Abcd2, Acad12, Accs, Acot2, Actg1, Adra1b, Agap2, Agmat, Agt, Akap7, Aldh3b1, Aldh3b3, Aldoc, Angptl1, Ankrd27, Anxa2, Anxa5, Apoa4, Arhgef9,
Arpc1b, Arpin, Asrgl1, Atg7, Atoh8, Atp5if1, Atp6v0a4, Atp6v0d2, Atp6v0e, Atp9a, Azin2, B9d1, Bax, BC021614, BC030867, Bco1, Bhlhb9, Bhmt, C1qtnf6, Calm3, Capn9, Capns1, Cc2d2a, Ccdc120, Ccdc157,
Cda, Cetn1, Cirbp, Clint1, Col12a1, Col4a3, Coro1a, Crip1, Crip2, Csrp1, Ctps2, Cyba, Cyp17a1, Cyp2a21-ps, Cyp2a22, Cyp3a41a, Cyp3a41b, Cyp4a10, Cyp4a31, Cyp4f16, Ddr1, Dennd5a, Dhrs13, Dmpk, Dnase1,
Dqx1, Eci3, Eda2r, Efcc1, Efnb1, Efnb2, Eid1, Epdr1, Esm1, Exoc3l4, Faap20, Fam216a, Fbxo6, Fhit, Flot2, Gal3st1, Gdap2, Gdf15, Ggct, Gm11868, Gm13456, Gm2a, Gm3375, Gm3944, Gm42855,
Gm43369, Gm5398, Gm5717, Gm5828, Gm6969, Gnai2, Golt1a, Gpt2, Gpx7, Greb1, Gstm3, Gstm5, H2-T11-ps, Haghl, Hapln1, Hebp2, Hjv, Hmgcl, Hspbap1, Hyi, Id1, Ifi27l2b, Igsf5, Il17ra, Il17rb,
Itm2c, Izumo4, Kcnt2, Kctd17, Kifc3, Klc3, Klf6, Klhl13, Klhl26, Klhl33, Klk1b24, Krt4, Krt79, Lect2, Lgals1, Lig1, Lipc, Lpar1, Ly6d, Lynx1, Lyve1, Maged2, Mcm2, Mmd2, Mme,
Mmp14, Mtmr11, Mycl, Myl12a, Myl12b, Myom3, Nagk, Nbdy, Ncmap, Nek8, Nipa1, Nqo1, Nrp2, Nt5c3b, Nt5e, Nudt16, Olfml1, Pakap, Papln, Papss2, Pcdh17, Pcolce, Pcsk6, Pdzk1ip1, Peds1,
Phldb2, Pak1, Plpp1, Pls1, Plscr2, Polr3gl, Prlr, Ptgds, Pygb, Rab27a, Rab31, Rab3d, Rasl10b, Rcan1, Rhbdf1, Rhbg, RP23-41B18.5, Rwdd3, S100g, Sccpdh, Scd2, Sectm1b, Septin9, Serpinb6a, Serpinb9,
Setd7, Shisa4, Shld1, Slc12a4, Slc1a5, Slc22a27, Slc25a4, Slc27a1, Slc44a3, Slc50a1, Slc67a1, Slc6a19, Slco1a4, Slpi, Smim24, Snn, Spink1, Sprr1a, St6galnac6, Stat5a, Sybu, Syne4, Syt12, Tagln2, Tax1bp3,
Tekt4, Tm6sf2, Tmem139, Tmem200b, Tmem237, Tmem268, Tmem71, Tmem9, Tnfsf12, Tnfsfm13, Tpm1, Tprg1l, Trex2, Triobp, Trpm4, Tspan3, Tstd1, Ttc12, Ttc21b, Ttc39a, Ugt2b37, Unc5b, Wdr72, Zfp13, Zswim7

Down-regulated or lower (248):
1700066M21Rik, Abca8a, Abcb11, Abcb6, Abcd3, Acsl1, Acsl4, Acsm3, Adh1, Adra1a, Afm, Aifm3, Ak4, Akr1c19, Alas2, Alcam, Als2, Aox1, Aox3, Aplp2, Apol7a, Aqp8, Arg1, Arhgap42, Arhgef10l,
Armh4, Atp13a3, Atp8b1, Atpsckmt, B4galt5, BC024139, C1ra, C1s1, C8a, Ca1, Ca14, Ca3, Cabyr, Cdo1, Ceacam1, Cecr2, Ces1c, Ces1e, Ces1f, Ces1g, Ces2g, Ces3a, Ces3b, Clec2h, Cln8,
Clstn3, Cmtm4, Col27a1, Col5a3, Colec12, Cphx1, Crim1, Crot, Cryl1, Ctsl, Cyp1a2, Cyp2c29, Cyp2c54, Cyp2f2, Cyp2j5, Cyp2j9, Cyp4a12a, Cyp4a12b, Cyp4f13, Cyp4f15, Dclk3, Dcun1d4, Degs1l, Dipk2a, Dna2,
Dusp11, E2f8, Elovl2, Elovl3, Enpp3, Erc2, Ero1b, Errfi1, Etnppl, F11, F7, Fabp1, Fam25a, Fam47e, Farp2, Fastkd1, Fastkd5, Fchsd2, Fgd6, Fgfr2, Flvcr2, Foxa3, Fzd8, Gabbr2, Gapdhrt,
Gas2l3, Gcnt4, Rgs16, Gfra1, Ghr, Gldc, Glo1, Glud1, Gm18180, Gm4956, Gm7599, Gna12, Gpat4, Gsta2, Gstm1, Gstp1, Hal, Hc, Hectd2, Homer2, Hsd11b1, Hsd17b6, Hsd3b5, Igf1, Igfbp2,
Il12rb1, Il1rap, Ildr2, Inhbc, Inpp4a, Ireb2, Irs1, Itga7, Kalrn, Kcnk10, Klf12, Kyat1, Lama3, Lima1, Lin7a, Lrit1, Lrit2, Marcksl1-ps4, Mcm10, Mia3, Mn1, Mpp4, Mpv17l, Mreg, mt-Atp6,
mt-Cytb, mt-Nd4, mt-Nd4l, mt-Nd5, Mug2, Mup11, Mup12, Mup17, Mup19, Mup3, Mup7, Mup8, Mup9, Myo1e, Nat8f1, Necab1, Nipbl, Notum, Nox4, Hrg, Nrn1, Nudt4, Nxpe2, Paox, Pde3b,
Pemt, Pgcka1, Phlda1, Phtf2, Pigr, Pitx3, Pla1a, Plcb1, Plpp3, Pon1, Pon3, Ppm1l, Ppp2r3a, Ppp2r5e, Ptprf, Ranbp10, Rap2a, Raph1, Rdh9, Retsat, Rgr, Rnf152, Ror1, Rxra, S1pr1,
Scara5, Scd1, Sdr9c7, Sel1l3, Serpina1d, Shank2, Slc10a1, Slc15a5, Slc16a2, Slc17a3, Slc22a23, Slc22a28, Slc22a7, Slc25a33, Slc25a37, Slc3a1, Slc5a3, Slc60a2a, Slco1a1, Slco2a1, Sntb1, Sort1, Srd5a1, Srebf1, St6gal1,
Steap3, Sucnr1, Sult2a7, Sult2a8, Suox, Susd4, Tbc1d24, Tc2n, Tdrkh, Timm9, Tmem254, Tmem63b, Tob1, Tpst1, Trp53inp2, Tspan33, Ugdh, Ugp2, Ugt2b5, Xpnpep3, Zcchc2, Zfand4, Zfpm1

Study: GSE93431
